nipecotic acid-7296
Homo sapiens, Harmonizome dataset CMAP Signatures of Differentially Expressed Genes for Small Molecules

Set type: small molecule perturbation
Association: gene-small molecule associations by differential expression of gene following small molecule perturbation
Measurement: gene expression by microarray

Increased expression (100):
- AKAP13 (A-kinase anchoring protein 13)
- ANP32A-IT1 (ANP32A intronic transcript 1)
- ARHGAP35 (Rho GTPase activating protein 35)
- ARID3B (AT-rich interaction domain 3B)
- ASPHD1 (aspartate beta-hydroxylase domain containing 1)
- AVL9 (AVL9 cell migration associated)
- BATF (basic leucine zipper ATF-like transcription factor)
- BAZ1B (bromodomain adjacent to zinc finger domain 1B)
- BLTP1 (bridge-like lipid transfer protein family member 1)
- C14orf93 (chromosome 14 open reading frame 93)
- CACNA2D2 (calcium voltage-gated channel auxiliary subunit alpha2delta 2)
- CBL (Cbl proto-oncogene)
- CBX8 (chromobox 8)
- CCSER2 (coiled-coil serine rich protein 2)
- CD33 (CD33 molecule)
- CD3D (CD3 delta subunit of T-cell receptor complex)
- CD58 (CD58 molecule)
- CHD7 (chromodomain helicase DNA binding protein 7)
- CHN2 (chimerin 2)
- CLBA1 (clathrin binding box of aftiphilin containing 1)
- CLCN6 (Cl-/H+ antiporter 6)
- CLEC7A (C-type lectin domain containing 7A)
- CLIP4 (CAP-Gly domain containing linker protein family member 4)
- COL3A1 (collagen type III alpha 1 chain)
- CREBZF (CREB/ATF bZIP transcription factor)
- CSHL1 (chorionic somatomammotropin hormone like 1)
- DCLK2 (doublecortin like kinase 2)
- DOCK9 (dedicator of cytokinesis 9)
- DRD2 (dopamine receptor D2)
- DTX2 (deltex E3 ubiquitin ligase 2)
- DYRK2 (dual specificity tyrosine phosphorylation regulated kinase 2)
- ELOVL5 (ELOVL fatty acid elongase 5)
- ENC1 (ectodermal-neural cortex 1)
- ENTPD7 (ectonucleoside triphosphate diphosphohydrolase 7)
- ERCC8 (ERCC excision repair 8, CSA ubiquitin ligase complex subunit)
- EZH1 (enhancer of zeste 1 polycomb repressive complex 2 subunit)
- FAM174B (family with sequence similarity 174 member B)
- FCMR (Fc mu receptor)
- GABRR2 (gamma-aminobutyric acid type A receptor subunit rho2)
- GPER1 (G protein-coupled estrogen receptor 1)
- GRM4 (glutamate metabotropic receptor 4)
- GSK3A (glycogen synthase kinase 3 alpha)
- H1-4 (H1.4 linker histone, cluster member)
- H2AC4 (H2A clustered histone 4)
- HDAC9 (histone deacetylase 9)
- HSDL2 (hydroxysteroid dehydrogenase like 2)
- IFNA14 (interferon alpha 14)
- JHY (junctional cadherin complex regulator)
- JRK (Jrk helix-turn-helix protein)
- JUNB (JunB proto-oncogene, AP-1 transcription factor subunit)
- KIAA0040 (KIAA0040)
- LIG4 (DNA ligase 4)
- LRP3 (LDL receptor related protein 3)
- LY96 (lymphocyte antigen 96)
- MARS1 (methionyl-tRNA synthetase 1)
- MGAT3 (beta-1,4-mannosyl-glycoprotein 4-beta-N-acetylglucosaminyltransferase)
- MIIP (migration and invasion inhibitory protein)
- MUC7 (mucin 7, secreted)
- MYCN (MYCN proto-oncogene, bHLH transcription factor)
- MYL4 (myosin light chain 4)
- NINJ1 (ninjurin 1)
- OAS1 (2'-5'-oligoadenylate synthetase 1)
- OAS2 (2'-5'-oligoadenylate synthetase 2)
- OR10C1 (olfactory receptor family 10 subfamily C member 1)
- PAQR6 (progestin and adipoQ receptor family member 6)
- PATZ1 (POZ/BTB and AT hook containing zinc finger 1)
- PPP4R4 (protein phosphatase 4 regulatory subunit 4)
- PXMP4 (peroxisomal membrane protein 4)
- RAB11FIP3 (RAB11 family interacting protein 3)
- RAB26 (RAB26, member RAS oncogene family)
- RAB31 (RAB31, member RAS oncogene family)
- RAC3 (Rac family small GTPase 3)
- REST (RE1 silencing transcription factor)
- RHBDD3 (rhomboid domain containing 3)
- RNGTT (RNA guanylyltransferase and 5'-phosphatase)
- RRAGB (Ras related GTP binding B)
- SEC24D (SEC24 homolog D, COPII component)
- SERPINA1 (serpin family A member 1)
- SIDT2 (SID1 transmembrane family member 2)
- SIGLEC6 (sialic acid binding Ig like lectin 6)
- SLC7A7 (solute carrier family 7 member 7)
- SPATA2L (spermatogenesis associated 2 like)
- SPSB3 (splA/ryanodine receptor domain and SOCS box containing 3)
- SSX3 (SSX family member 3)
- STAC (SH3 and cysteine rich domain)
- STIM1 (stromal interaction molecule 1)
- SUN1 (Sad1 and UNC84 domain containing 1)
- TMCC1 (transmembrane and coiled-coil domain family 1)
- TMEM63A (transmembrane protein 63A)
- TNIK (TRAF2 and NCK interacting kinase)
- TRAF2 (TNF receptor associated factor 2)
- TRIL (TLR4 interactor with leucine rich repeats)
- TTC12 (tetratricopeptide repeat domain 12)
- UEVLD (UEV and lactate/malate dehyrogenase domains)
- XYLB (xylulokinase)
- ZNF609 (zinc finger protein 609)
- ZNF710 (zinc finger protein 710)
- ZNF749 (zinc finger protein 749)
- ZNF768 (zinc finger protein 768)
- ZNF770 (zinc finger protein 770)

Decreased expression (100):
HCFC2, CYP17A1, NABP2, UNC119, AKR1B1, NLRX1, TPCN1, CLEC2B, USP6NL, FKBP1B, TRPC4AP, VEZT, GPATCH2L, ZNF280D, LZTS3, FADS2, FANCF, ERCC2, KIAA0319L, AHDC1, HSD3B2, HYI, IL7R, PNRC1, PACSIN3,
CRADD, NME3, EDEM2, MKLN1, BTBD2, COLGALT2, TRABD, DBR1, STAP2, METTL22, DDX54, CXCL2, CWC25, MMP13, INF2, RBM4B, RIN1, CEP112, HDHD3, DLK1, TAF13, MXD3, ETNK2, AP4M1, HLX,
LIG1, DIP2A, SLC8B1, MB, LZTR1, ERMAP, KRT4, MFSD11, RMND1, B3GNT2, URM1, ZNF230, SH3TC2, SESN1, B3GNT3, MFGE8, NSMF, B4GALT2, SLC25A10, H2AC17, MAP3K6, CA5BP1, CLDN14, ZFP69B, ZNF816,
IL17RA, TMEM62, RBM47, PRPF38B, PDLIM2, RAB3IL1, STAR, MAPK12, PLCB3, GABPA, PAK3, DLK2, TMEM209, NDUFAF7, MXRA8, XRCC1, MAP3K14, CCP110, PPP3R1, GNA13, DNMBP, KCTD20, TJP2, RHOBTB2, SCML2
